# Differently Ga Skn Fibroblast-Like GSE155766 3

Organism: Homo sapiens
Source: Enrichr library RNAseq Automatic GEO Signatures Human
Set type: genes differentially expressed between conditions of a GEO RNA-seq study

Up-regulated or higher (250):
ABC13-47488600E17.1 AC090094.1 AC127070.1 ACAA2 ACADVL ACBD3 ALDH18A1 ALMS1 ANGPTL4 AP1AR AQP7 ARCN1 ARFGAP1 ASB1 ATAD3A AURKB AVL9 BBC3 BCAR1 BCL2L1 BEST1 BICD1 BNIP1 BRPF3 BTG2
BUD13 C10orf88 CAD CAMK2B CCDC18 CCDC9 CCL20 CCL3 CD83 CDCP1 CDK8 CDR1 CDR2 CDR2L CERS6 CGREF1 CHD1 CLSTN2 COG5 COG6 COPA CPAP CPT1A CREB3L2 CRLS1
CSRNP1 CTB-134H23.2 CTD-3138B18.4 CXCL1 CXCL2 CXCL3 DCLRE1A DCUN1D3 DDIT4 DGKI DIRAS1 DLAT DLC1 DNAJB4 DPF3 DUSP1 DUSP7 E2F7 ECH1 EFL1 EGR2 EGR3 ENOX1 ERRFI1 ETV5
FABP5 FAM180A FBXO5 FBXW8 FKBP14 FNDC4 FOS FOSB FOSL1 FOXJ3 GADD45A GALNT4 GCN1 GDNF GEM GFPT1 GMPPA GNPNAT1 GOLGA2 GOLGA3 GOLT1B GOSR2 GPC4 GPR180 GRPEL2
HIPK2 HMBS HYCC1 IER2 IER3 IER5 IMP4 IPO7 IRF1 JUN JUNB KCNK6 KCNQ3 KDELR3 KDM6B KIF2A KLF11 KNSTRN LIF LIN54 LINC02693 LMAN1 LRRC59 MAFF MAGED4
MAP2K3 MAP3K8 MEX3C MIER2 MINAR1 MND1 MOGAT3 MTF1 MYBBP1A MYH15 MYO5A NADK2 NCKAP5L NFKBIA NFKBID NFKBIZ NOCT NPAS2 NR1D1 NR4A1 NSD2 NSUN4 NYAP1 ODF2 PAG1
PAK1 PALS2 PCDHB1 PDE9A PDK4 PDPK2P PDXDC1 PGM3 PIM1 PIM3 PLEKHA8 PLIN2 PLK2 PLPP5 PNP PNRC1 POLR1H POLR3D POM121 POM121C PPP1R15A PPP1R15B PPRC1 PRMT2IP PRRC1
PTGER2 PTGS2 RAD51 RAPH1 RBPMS2 RCAN1 RCOR2 RELT RGS16 RNF216 RP11-302B13.5 RPSAP52 RRAD RUSC2 SAMD4A SEC13 SEC16A SEC23A SEC24A SERPINB2 SESN2 SIK3 SIPA1L3 SLC1A1 SLC25A25
SLC25A32 SLC25A45 SLC35E1 SLC35E4 SLC39A7 SLC3A2 SLC52A2 SMTN SOCS3 SPEN SPIRE1 SPRY2 SPRYD7 SPTY2D1 SRGAP1 STK39 TGIF1 TMEM151A TMEM214 TMEM263 TMEM39A TMEM88 TNF TNFAIP3 TNFSF9
TRAK1 TRIB1 TSC22D2 TSPAN19 TTC4 UBASH3B UBIAD1 UCK2 USP31 VKORC1L1 WAPL WNT2B WNT5B YIF1B ZBTB21 ZCCHC8 ZFP36 ZMYND19 ZNF275 ZNF276 ZNF398 ZNF469 ZNF646 ZNF697 ZXDC

Down-regulated or lower (250):
GSTK1, IRF3, DBP, ANXA4, MANSC1, C8orf44, IDH3B, CD7, MVD, H2AC6, OLFML1, TMEM60, CUL4B, WBP1L, ACAA1, CASP1, DECR1, TNFRSF14, RCN2, CBLN3, MAN1B1, NRBP2, CYB5A, AGAP4, PET100,
AL513523.2, ACSF2, ANTXR1, ZNF117, ZFTRAF1, SEC14L6, STAG3L2, SC5D, STAT2, KCTD7, FADS2, ARF5, MSMO1, FDPS, ACSS2, UBA7, AP000347.2, OR2A1, HOXD4, NOAZFP, FBXO3, TIA1, CSPG4P12, PRMT7, GNPDA1,
PON2, ZNF436, IER5L, USF1, TLR3, WDR19, SERPINB1, HMG20B, GGT7, TMEM50A, MKNK1, ATP6V0E1, PBXIP1, CH17-64J14.4, ERMARD, VAMP5, C21orf140, UNC93B1, FDFT1, NDFIP1, ABHD14A, TRAFD1, SMDT1, RP11-488L18.1, SUOX,
FAM32A, BASP1, BMF, C6orf89, TGFB3, DCAF11, PAX6, FAM180B, LUM, DDO, ZFYVE26, SREBF2, LDLR, CHEK2, DDTL, COMMD9, AC009336.19, FBXO44, CELF6, SDF2, DNASE2, SELENOW, SURF1, TSPYL4, SLC2A12,
PNPLA3, SMIM19, BCAS3, RSRP1, TMEM98, DHCR7, ZC4H2, STK33, ACCS, TMEM126B, HFE, FAM218A, TRIM22, CCR7, SLC9A9, DHRSX, TMEM102, RBM4, ISLR, PCYT2, NDUFC2, NAGPA, YPEL3, RP11-1223D19.1, PI16,
GGH, ZNF793, PSORS1C1, ADIPOR2, EHMT2, CDC25B, CNTNAP1, SEC31B, TMEM229B, IDI1, FKBP9, TRIAP1, GSC, MRFAP1L1, SCD, ZNF334, ACAT2, SSR4P1, RNF150, CBR3, SLC39A1, AC068279.3, SNX32, PPP1R7, SGSH,
GRIA3, MR1, IGF1, RFTN1, MPV17, DHCR24, ANKRD24, TP53I3, HMGN3, FAM20A, RUSC1, PGAP2, LBH, ANGPTL2, RBMS2, LGALS9, SNAPIN, SLC8B1, MAT2A, BDH2, KCND2, C1GALT1C1, AL513523.1, STARD4, FASN,
LIPA, MTX1, CDH6, MRPL16, CGNL1, BEST4, FCRL2, ASIC1, ASAH1, TMEM192, ABCA9, CCDC89, INSIG1, TMEM109, ROGDI, DEPP1, CLEC2D, GDPD3, MPPE1, SNTB2, PDE7B, ERG28, ZDHHC14, SLC44A2, TXNDC16,
MMAB, DNASE1, DYNLT2, ZNF224, TBCC, TUBB3, DGLUCY, HMGCS1, AHSA2P, TRAPPC2L, ANXA8L1, MTHFR, GIMAP2, C14orf132, SAMD15, SECTM1, DDX60L, CYB5R5, ADAMTS13, LY96, PLA2G15, ZNF682, ARSK, PDGFRB, PCYOX1L,
SMIM11, TREX1, AMDHD2, AKIP1, PLEKHO2, KYAT3, TRIM34, MVK, RNPC3, NHLRC3, ANGPTL5, RP4-800G7.2, HEXD, ABAT, ECM2, LBP, APH1A, DHRS1, ACOXL, STAG3L3, KATNAL2, GOLGA6L5P, SSBP2, TMEM9B, MAN1C1

Study: GSE155766
